# LJP006 BT20 24H-geldanamycin-0.12

Organism: Homo sapiens
Source: Enrichr library LINCS L1000 Chem Pert
Set type: genes differentially expressed after treatment with a drug or compound
Resource: https://clue.io/

Up-regulated or higher (86):
- A2M (alpha-2-macroglobulin)
- AFF1 (ALF transcription elongation factor 1)
- AHNAK2 (AHNAK nucleoprotein 2)
- APOD (apolipoprotein D)
- AQP1 (aquaporin 1 (Colton blood group))
- ATP1B1 (ATPase Na+/K+ transporting subunit beta 1)
- C1orf54 (chromosome 1 open reading frame 54)
- C1QA (complement C1q A chain)
- C1QB (complement C1q B chain)
- CCDC28A (coiled-coil domain containing 28A)
- CCL20 (C-C motif chemokine ligand 20)
- CCND2 (cyclin D2)
- CGA (glycoprotein hormones, alpha polypeptide)
- CHI3L1 (chitinase 3 like 1)
- COL1A1 (collagen type I alpha 1 chain)
- COL1A2 (collagen type I alpha 2 chain)
- COL3A1 (collagen type III alpha 1 chain)
- CXCL14 (C-X-C motif chemokine ligand 14)
- DCN (decorin)
- DENND1B (DENN domain containing 1B)
- DLK1 (delta like non-canonical Notch ligand 1)
- DNAJB1 (DnaJ heat shock protein family (Hsp40) member B1)
- DYRK3 (dual specificity tyrosine phosphorylation regulated kinase 3)
- ENPP2 (ectonucleotide pyrophosphatase/phosphodiesterase 2)
- F13A1 (coagulation factor XIII A chain)
- FAM20B (FAM20B glycosaminoglycan xylosylkinase)
- FOXJ3 (forkhead box J3)
- FYN (FYN proto-oncogene, Src family tyrosine kinase)
- GJA1 (gap junction protein alpha 1)
- GLUL (glutamate-ammonia ligase)
- GPM6B (glycoprotein M6B)
- GPNMB (glycoprotein nmb)
- GPX3 (glutathione peroxidase 3)
- HSP90AB1 (heat shock protein 90 alpha family class B member 1)
- HSPA1A (heat shock protein family A (Hsp70) member 1A)
- HSPA4L (heat shock protein family A (Hsp70) member 4 like)
- HSPA6 (heat shock protein family A (Hsp70) member 6)
- HSPA8 (heat shock protein family A (Hsp70) member 8)
- HSPD1 (heat shock protein family D (Hsp60) member 1)
- HSPH1 (heat shock protein family H (Hsp110) member 1)
- IFITM1 (interferon induced transmembrane protein 1)
- IFRD1 (interferon related developmental regulator 1)
- KDM3A (lysine demethylase 3A)
- KLK11 (kallikrein related peptidase 11)
- LAPTM5 (lysosomal protein transmembrane 5)
- LRP12 (LDL receptor related protein 12)
- LTBP1 (latent transforming growth factor beta binding protein 1)
- LUM (lumican)
- MAP1A (microtubule associated protein 1A)
- MFAP5 (microfibril associated protein 5)
- MOXD1 (monooxygenase DBH like 1)
- NRIP3 (nuclear receptor interacting protein 3)
- NUDT9 (nudix hydrolase 9)
- ODC1 (ornithine decarboxylase 1)
- P4HA1 (prolyl 4-hydroxylase subunit alpha 1)
- PAMR1 (peptidase domain containing associated with muscle regeneration 1)
- PCYOX1 (prenylcysteine oxidase 1)
- PLAGL1 (PLAG1 like zinc finger 1)
- PLTP (phospholipid transfer protein)
- PNMA8A (PNMA family member 8A)
- POSTN (periostin)
- PTP4A1 (protein tyrosine phosphatase 4A1)
- PTX3 (pentraxin 3)
- RAPGEF2 (Rap guanine nucleotide exchange factor 2)
- SCGB2A2 (secretoglobin family 2A member 2)
- SCUBE2 (signal peptide, CUB domain and EGF like domain containing 2)
- SELENOP (selenoprotein P)
- SIK1 (salt inducible kinase 1)
- SLC2A3 (solute carrier family 2 member 3)
- SLC39A6 (solute carrier family 39 member 6)
- SLIT2 (slit guidance ligand 2)
- SOD2 (superoxide dismutase 2)
- SPTBN1 (spectrin beta, non-erythrocytic 1)
- SRGN (serglycin)
- STC2 (stanniocalcin 2)
- STK17B (serine/threonine kinase 17b)
- STOM (stomatin)
- SYNM (synemin)
- TARP (TCR gamma alternate reading frame protein)
- TIMP3 (TIMP metallopeptidase inhibitor 3)
- TMEM45A (transmembrane protein 45A)
- TNS1 (tensin 1)
- TSPAN13 (tetraspanin 13)
- TXNIP (thioredoxin interacting protein)
- XIST (X inactive specific transcript)
- ZNF331 (zinc finger protein 331)

Down-regulated or lower (74):
ABLIM1, ACD, AKAP12, AMDHD2, AMIGO2, ANXA5, CAMK2N1, CAPN1, CAPN2, CCN1, CDC45, CDH3, CDKN2A, CFI, CNDP2, CYB5A, F3, FKBP11, FMO1, FOSL1, GALE, IER2, IER3, IL17RB, JCHAIN,
JUN, KRT18, KYNU, LIMCH1, LOC100505650, LSR, MARCKSL1, MBNL2, MTA1, MTSS1, MYOF, NQO1, NRIP1, PAQR4, PFKP, PHLDA1, PHLDA2, PLAU, PLK2, PLN, PLPP2, PLS3, PNP, PRKCD, PSIP1,
PTPRD, RAI14, RBP1, RBPMS, RIN2, S100A11, S100A7, S100A9, SCAND1, SDC1, SERPINA1, SERPINE2, SFN, SRSF6, TFPI2, THAP11, TIMM13, TK1, TNFRSF12A, TPM1, VCAN, WNT5A, WSB2, ZFPM2
